# CPC006 HEPG2 6H-azd8055-10.0

Organism: Homo sapiens
Source: Enrichr library LINCS L1000 Chem Pert
Set type: genes differentially expressed after treatment with a drug or compound
Resource: https://clue.io/

Up-regulated or higher (56):
- EBP (EBP cholestenol delta-isomerase)
- OXA1L (OXA1L mitochondrial inner membrane insertase)
- GRIN1 (glutamate ionotropic receptor NMDA type subunit 1)
- PLSCR1 (phospholipid scramblase 1)
- FRS2 (fibroblast growth factor receptor substrate 2)
- ARAP2 (ArfGAP with RhoGAP domain, ankyrin repeat and PH domain 2)
- FERMT2 (FERM domain containing kindlin 2)
- RMC1 (regulator of MON1-CCZ1)
- DSP (desmoplakin)
- ATP8B2 (ATPase phospholipid transporting 8B2)
- DHX9 (DExH-box helicase 9)
- VPS28 (VPS28 subunit of ESCRT-I)
- ZNF83 (zinc finger protein 83)
- DUSP22 (dual specificity phosphatase 22)
- AGXT (alanine--glyoxylate aminotransferase)
- PTGDR (prostaglandin D2 receptor)
- COCH (cochlin)
- ASCL1 (achaete-scute family bHLH transcription factor 1)
- CDC14A (cell division cycle 14A)
- GREM1 (gremlin 1, DAN family BMP antagonist)
- DNAJC6 (DnaJ heat shock protein family (Hsp40) member C6)
- WIPI1 (WD repeat domain, phosphoinositide interacting 1)
- ADCY9 (adenylate cyclase 9)
- BRCA2 (BRCA2 DNA repair associated)
- CHRNG (cholinergic receptor nicotinic gamma subunit)
- AGK (acylglycerol kinase)
- BIRC2 (baculoviral IAP repeat containing 2)
- CCR1 (C-C motif chemokine receptor 1)
- EYA2 (EYA transcriptional coactivator and phosphatase 2)
- FOXN3 (forkhead box N3)
- ZNF821 (zinc finger protein 821)
- DCLK1 (doublecortin like kinase 1)
- HCCS (holocytochrome c synthase)
- ATF2 (activating transcription factor 2)
- ATP2C1 (ATPase secretory pathway Ca2+ transporting 1)
- ABI2 (abl interactor 2)
- FAM13B (family with sequence similarity 13 member B)
- ELK4 (ETS transcription factor ELK4)
- FDPS (farnesyl diphosphate synthase)
- ASS1 (argininosuccinate synthase 1)
- CD7 (CD7 molecule)
- CD3E (CD3 epsilon subunit of T-cell receptor complex)
- FZD2 (frizzled class receptor 2)
- RAB15 (RAB15, member RAS oncogene family)
- GREM2 (gremlin 2, DAN family BMP antagonist)
- PTPN12 (protein tyrosine phosphatase non-receptor type 12)
- ELP4 (elongator acetyltransferase complex subunit 4)
- KRT84 (keratin 84)
- UBR5 (ubiquitin protein ligase E3 component n-recognin 5)
- ATXN7L1 (ataxin 7 like 1)
- ERG28 (ergosterol biosynthesis 28 homolog)
- GLRX (glutaredoxin)
- BBLN (bublin coiled coil protein)
- HHLA1 (HHLA1 neighbor of OC90)
- EGR4 (early growth response 4)
- HLA-F-AS1 (HLA-F antisense RNA 1)

Down-regulated or lower (66):
AAK1, ABHD2, ADH5, AKR1B1, ANXA11, AP1M2, APMAP, AQP1, BATF, BMP1, BZW1, C14orf93, CARMIL1, CCL18, CCL5, CCND3, CDC40, CDV3, CENPC, CEP57, CHD8, CHMP6, COLGALT2, CREB3L1, CREBL2,
CTDP1, DHRS9, DLG1, DNTTIP2, DSG2, DTNB, EED, EHMT1, EIF4B, EML3, ENDOU, FMO2, FUBP1, GRM2, H4C4, HADHA, HDC, HEBP1, HLF, HLTF, HUNK, JPT2, KLHL21, LDAH, MELK,
MYO1F, NOX1, NREP, OR10J1, PKLR, PNOC, RFX5, SH3BP5, SLC5A6, SMYD3, TAF6, TBC1D1, TBP, TDRD3, XPNPEP2, YRDC
